Gene set: LJP006 MCF7 24H-WZ-4-145-10
Species: Homo sapiens
Database: Enrichr library LINCS L1000 Chem Pert
Set type: genes differentially expressed after treatment with a drug or compound
Resource: https://clue.io/

Up-regulated or higher (48):
- AIF1 (allograft inflammatory factor 1)
- ALDOC (aldolase, fructose-bisphosphate C)
- ARHGDIB (Rho GDP dissociation inhibitor beta)
- BCHE (butyrylcholinesterase)
- C1QA (complement C1q A chain)
- CALD1 (caldesmon 1)
- CCND2 (cyclin D2)
- CD14 (CD14 molecule)
- CDH3 (cadherin 3)
- CLEC2B (C-type lectin domain family 2 member B)
- DNAJB4 (DnaJ heat shock protein family (Hsp40) member B4)
- EMP1 (epithelial membrane protein 1)
- ETV1 (ETS variant transcription factor 1)
- GBP1 (guanylate binding protein 1)
- GNG11 (G protein subunit gamma 11)
- GPX1 (glutathione peroxidase 1)
- GPX3 (glutathione peroxidase 3)
- HLA-C (major histocompatibility complex, class I, C)
- IGFBP7 (insulin like growth factor binding protein 7)
- KCTD12 (potassium channel tetramerization domain containing 12)
- KCTD5 (potassium channel tetramerization domain containing 5)
- LGMN (legumain)
- LMO3 (LIM domain only 3)
- LPAR6 (lysophosphatidic acid receptor 6)
- LST1 (leukocyte specific transcript 1)
- MAFB (MAF bZIP transcription factor B)
- MMP1 (matrix metallopeptidase 1)
- MS4A4A (membrane spanning 4-domains A4A)
- MS4A6A (membrane spanning 4-domains A6A)
- NDRG1 (N-myc downstream regulated 1)
- NUPR1 (nuclear protein 1, transcriptional regulator)
- OPHN1 (oligophrenin 1)
- PEG3 (paternally expressed 3)
- PTHLH (parathyroid hormone like hormone)
- PTN (pleiotrophin)
- RALGDS (ral guanine nucleotide dissociation stimulator)
- RARRES2 (retinoic acid receptor responder 2)
- RBP1 (retinol binding protein 1)
- RCBTB2 (RCC1 and BTB domain containing protein 2)
- RNASET2 (ribonuclease T2)
- SCG5 (secretogranin V)
- SCNN1A (sodium channel epithelial 1 subunit alpha)
- SRC (SRC proto-oncogene, non-receptor tyrosine kinase)
- TFPI2 (tissue factor pathway inhibitor 2)
- TMT1A (thiol methyltransferase 1A)
- TNFSF10 (TNF superfamily member 10)
- VWA5A (von Willebrand factor A domain containing 5A)
- ZBED2 (zinc finger BED-type containing 2)

Down-regulated or lower (26):
- HSPA8 (heat shock protein family A (Hsp70) member 8)
- CNOT7 (CCR4-NOT transcription complex subunit 7)
- SEMA3C (semaphorin 3C)
- JCHAIN (joining chain of multimeric IgA and IgM)
- RAD23B (RAD23 nucleotide excision repair protein B)
- IGFBP4 (insulin like growth factor binding protein 4)
- TSPAN8 (tetraspanin 8)
- TFRC (transferrin receptor)
- USP7 (ubiquitin specific peptidase 7)
- CCND1 (cyclin D1)
- IGHD (immunoglobulin heavy constant delta)
- KRT23 (keratin 23)
- ALCAM (activated leukocyte cell adhesion molecule)
- MELK (maternal embryonic leucine zipper kinase)
- PCM1 (pericentriolar material 1)
- ATP1A1 (ATPase Na+/K+ transporting subunit alpha 1)
- ODC1 (ornithine decarboxylase 1)
- NPY1R (neuropeptide Y receptor Y1)
- TCN1 (transcobalamin 1)
- CAV1 (caveolin 1)
- ANXA3 (annexin A3)
- LXN (latexin)
- NRIP1 (nuclear receptor interacting protein 1)
- RRM2 (ribonucleotide reductase regulatory subunit M2)
- TSPAN3 (tetraspanin 3)
- CSE1L (chromosome segregation 1 like)
